Organism: Homo sapiens
Source: Harmonizome dataset NIBR DRUG-seq U2OS MoA Box Gene Expression Profiles
Set type: drug perturbation
Association: gene-drug perturbation associations by differential expression of gene following drug perturbation
Measurement: gene expression by RNA-seq

Increased expression (15):
GAPDH OAZ1 RPS18 PPIH RPL18A TRAP1 CDC20 MYL9 RPS16 NUP93 RPL28 RPS11 BSG APRT MRPL52

Decreased expression (8):
ZFP36L1, TPM1, MYADM, ATP6V1A, CAV1, FBXO11, PCF11, PDLIM1

Gene list: BB-31-EB45_10uM
Dose=10uM, Pfi-4, BRPF1B;BRPF1B inhibitor targeting BRPF1 (Novartis, 40642506)
Link: https://pubchem.ncbi.nlm.nih.gov/compound/40642506
